# CPC013 PC3 6H-BRD-A75931230-10.0

Organism: Homo sapiens
Source: Enrichr library LINCS L1000 Chem Pert
Set type: genes differentially expressed after treatment with a drug or compound
Resource: https://clue.io/

Up-regulated or higher (27):
- KLK13 (kallikrein related peptidase 13)
- TM2D3 (TM2 domain containing 3)
- IGHM (immunoglobulin heavy constant mu)
- COPS8 (COP9 signalosome subunit 8)
- ATP6V0A2 (ATPase H+ transporting V0 subunit a2)
- FGF14 (fibroblast growth factor 14)
- ANXA2P2 (annexin A2 pseudogene 2)
- BEX4 (brain expressed X-linked 4)
- CCKAR (cholecystokinin A receptor)
- PTK2B (protein tyrosine kinase 2 beta)
- CLCNKB (chloride voltage-gated channel Kb)
- CASKIN2 (CASK interacting protein 2)
- COPS7B (COP9 signalosome subunit 7B)
- DKFZP434A062 (uncharacterized LOC26102)
- NRG1 (neuregulin 1)
- AP1S1 (adaptor related protein complex 1 subunit sigma 1)
- TRPM3 (transient receptor potential cation channel subfamily M member 3)
- ASPN (asporin)
- NR3C1 (nuclear receptor subfamily 3 group C member 1)
- ACTL7A (actin like 7A)
- MELK (maternal embryonic leucine zipper kinase)
- CMAS (cytidine monophosphate N-acetylneuraminic acid synthetase)
- ANXA2P1 (annexin A2 pseudogene 1)
- CCDC81 (coiled-coil domain containing 81)
- IPO7 (importin 7)
- HSPH1 (heat shock protein family H (Hsp110) member 1)
- DICER1 (dicer 1, ribonuclease III)

Down-regulated or lower (13):
- ADM (adrenomedullin)
- ASIC2 (acid sensing ion channel subunit 2)
- BTBD7 (BTB domain containing 7)
- C2 (complement C2)
- CSNK1A1 (casein kinase 1 alpha 1)
- ESYT1 (extended synaptotagmin 1)
- GPRASP3 (G protein-coupled receptor associated sorting protein family member 3)
- GYG2 (glycogenin 2)
- MYO1F (myosin IF)
- NXT1 (nuclear transport factor 2 like export factor 1)
- P2RY14 (purinergic receptor P2Y14)
- RBCK1 (RANBP2-type and C3HC4-type zinc finger containing 1)
- ZNF287 (zinc finger protein 287)
